Gene set: CPC014 A375 6H-BRD-U00779237-10.0
Species: Homo sapiens
Database: Enrichr library LINCS L1000 Chem Pert
Set type: genes differentially expressed after treatment with a drug or compound
Resource: https://clue.io/

Up-regulated or higher (59):
ADCY9, AFF1, AGRN, AHCYL2, APOA1, ASCL1, ATOSB, ATXN10, BCL6, BMAL1, BNIP3, C6orf62, CADM4, CBLL1, CCND2, CD40, CDC14B, DNASE2, DRD1, EID1, EPS15, FASTKD1, GNG5, HBS1L, IDUA,
IER3IP1, IFT81, IGF2R, IGFALS, IGHM, IL17RC, IL27RA, IPPK, L1CAM, LILRB3, LPCAT4, LYST, MSX1, NPAS1, NR4A3, NRSN2, NRTN, OR10J1, PHC1, PPFIBP2, PPIA, PPID, PRL, RRN3, TAF1D,
TFCP2, TG, TGM2, UTP14A, XIST, XPO6, ZFAND5, ZKSCAN4, ZNF148

Down-regulated or lower (53):
- FHL2 (four and a half LIM domains 2)
- CALM1 (calmodulin 1)
- ZNF862 (zinc finger protein 862)
- DNAI2 (dynein axonemal intermediate chain 2)
- EED (embryonic ectoderm development)
- YJU2 (YJU2 splicing factor homolog)
- SESN1 (sestrin 1)
- DPT (dermatopontin)
- CA12 (carbonic anhydrase 12)
- AMDHD2 (amidohydrolase domain containing 2)
- ATXN7L1 (ataxin 7 like 1)
- GAPDH (glyceraldehyde-3-phosphate dehydrogenase)
- CASP6 (caspase 6)
- IPO9 (importin 9)
- AURKA (aurora kinase A)
- DEPDC5 (DEP domain containing 5, GATOR1 subcomplex subunit)
- DMAC2L (distal membrane arm assembly component 2 like)
- JPT2 (Jupiter microtubule associated homolog 2)
- C2 (complement C2)
- CSN3 (casein kappa)
- CDHR1 (cadherin related family member 1)
- HROB (homologous recombination factor with OB-fold)
- SLC35A1 (solute carrier family 35 member A1)
- CCHCR1 (coiled-coil alpha-helical rod protein 1)
- HFE (homeostatic iron regulator)
- EML3 (EMAP like 3)
- BCR (BCR activator of RhoGEF and GTPase)
- JADE2 (jade family PHD finger 2)
- GBX2 (gastrulation brain homeobox 2)
- FOXA2 (forkhead box A2)
- ZNF586 (zinc finger protein 586)
- AMACR (alpha-methylacyl-CoA racemase)
- FOXG1 (forkhead box G1)
- CEP131 (centrosomal protein 131)
- KLHL21 (kelch like family member 21)
- ALX3 (ALX homeobox 3)
- HSPH1 (heat shock protein family H (Hsp110) member 1)
- FKBP4 (FKBP prolyl isomerase 4)
- PIGH (phosphatidylinositol glycan anchor biosynthesis class H)
- CCL5 (C-C motif chemokine ligand 5)
- TMCO1 (transmembrane and coiled-coil domains 1)
- APEH (acylaminoacyl-peptide hydrolase)
- CEP83 (centrosomal protein 83)
- ARPC2 (actin related protein 2/3 complex subunit 2)
- GPR65 (G protein-coupled receptor 65)
- CENPC (centromere protein C)
- CHIC2 (cysteine rich hydrophobic domain 2)
- ARL1 (ARF like GTPase 1)
- CTNND1 (catenin delta 1)
- SH3BP5 (SH3 domain binding protein 5)
- BHLHE40 (basic helix-loop-helix family member e40)
- MELK (maternal embryonic leucine zipper kinase)
- CYLD (CYLD lysine 63 deubiquitinase)
